BI-3406_COLO 205
Homo sapiens, Harmonizome dataset Tahoe Therapeutics Tahoe 100M Perturbation Atlas

BI-3406 perturbation in COLO 205 cell line (Tahoe Therapeutics)

Set type: drug perturbation
Association: gene-drug perturbation associations by differential expression of gene following drug perturbation
Measurement: gene expression by RNA-seq

Increased expression (100):
- B2M (beta-2-microglobulin)
- DNAJC15 (DnaJ heat shock protein family (Hsp40) member C15)
- LCN2 (lipocalin 2)
- EPSTI1 (epithelial stromal interaction 1)
- RNF213 (ring finger protein 213)
- SMAD3 (SMAD family member 3)
- C6orf132 (chromosome 6 open reading frame 132)
- PKM (pyruvate kinase M1/2)
- ANXA2 (annexin A2)
- MX1 (MX dynamin like GTPase 1)
- LMO7 (LIM domain 7)
- IFI6 (interferon alpha inducible protein 6)
- CYP3A5 (cytochrome P450 family 3 subfamily A member 5)
- NFAT5 (nuclear factor of activated T cells 5)
- AREG (amphiregulin)
- HSP90AA1 (heat shock protein 90 alpha family class A member 1)
- SP100 (SP100 nuclear body protein)
- PARP14 (poly(ADP-ribose) polymerase family member 14)
- STS (steroid sulfatase)
- MX2 (MX dynamin like GTPase 2)
- LRCH1 (leucine rich repeats and calponin homology domain containing 1)
- SYNE2 (spectrin repeat containing nuclear envelope protein 2)
- RIGI (RNA sensor RIG-I)
- SLC12A2 (solute carrier family 12 member 2)
- EIF2AK2 (eukaryotic translation initiation factor 2 alpha kinase 2)
- CHST11 (carbohydrate sulfotransferase 11)
- AKAP13 (A-kinase anchoring protein 13)
- EFNB2 (ephrin B2)
- MSI2 (musashi RNA binding protein 2)
- SPTBN1 (spectrin beta, non-erythrocytic 1)
- TMC5 (transmembrane channel like 5)
- ETV6 (ETS variant transcription factor 6)
- LYZ (lysozyme)
- IFIT3 (interferon induced protein with tetratricopeptide repeats 3)
- MYO1E (myosin IE)
- STAT1 (signal transducer and activator of transcription 1)
- ITGA6 (integrin subunit alpha 6)
- GMDS (GDP-mannose 4,6-dehydratase)
- ARHGAP26 (Rho GTPase activating protein 26)
- EPHB2 (EPH receptor B2)
- ASPH (aspartate beta-hydroxylase)
- VCL (vinculin)
- FAT1 (FAT atypical cadherin 1)
- BCL2L1 (BCL2 like 1)
- GCLC (glutamate-cysteine ligase catalytic subunit)
- PTMA (prothymosin alpha)
- DIAPH1 (diaphanous related formin 1)
- CTNNA1 (catenin alpha 1)
- UBC (ubiquitin C)
- ZSWIM6 (zinc finger SWIM-type containing 6)
- LPP (LIM domain containing preferred translocation partner in lipoma)
- RABGAP1L (RAB GTPase activating protein 1 like)
- RPL23 (ribosomal protein L23)
- SRRM2 (serine/arginine repetitive matrix 2)
- TM4SF19 (transmembrane 4 L six family member 19)
- RSAD2 (radical S-adenosyl methionine domain containing 2)
- SHB (SH2 domain containing adaptor protein B)
- RPL7L1 (ribosomal protein L7 like 1)
- LOC102724023 (glutamine amidotransferase class 1 domain containing 3B)
- TSHZ2 (teashirt zinc finger homeobox 2)
- IFIT2 (interferon induced protein with tetratricopeptide repeats 2)
- MCL1 (MCL1 apoptosis regulator, BCL2 family member)
- IFI27 (interferon alpha inducible protein 27)
- MYH9 (myosin heavy chain 9)
- ZNFX1 (zinc finger NFX1-type containing 1)
- DSPP (dentin sialophosphoprotein)
- ACTG1 (actin gamma 1)
- HCN1 (hyperpolarization activated cyclic nucleotide gated potassium channel 1)
- IFIT1 (interferon induced protein with tetratricopeptide repeats 1)
- SEPTIN9 (septin 9)
- ACTN4 (actinin alpha 4)
- ENO1 (enolase 1)
- EEF2 (eukaryotic translation elongation factor 2)
- FTL (ferritin light chain)
- CATSPERB (catsper channel auxiliary subunit beta)
- INTS6 (integrator complex subunit 6)
- ITGA2 (integrin subunit alpha 2)
- PMP22 (peripheral myelin protein 22)
- MCU (mitochondrial calcium uniporter)
- APP (amyloid beta precursor protein)
- RBM47 (RNA binding motif protein 47)
- CTNND1 (catenin delta 1)
- DDX60L (DExD/H-box 60 like)
- HKDC1 (hexokinase domain containing 1)
- VMP1 (vacuole membrane protein 1)
- HSP90AB1 (heat shock protein 90 alpha family class B member 1)
- PARP9 (poly(ADP-ribose) polymerase family member 9)
- PPP1R15A (protein phosphatase 1 regulatory subunit 15A)
- LIMA1 (LIM domain and actin binding 1)
- MACF1 (microtubule actin crosslinking factor 1)
- DST (dystonin)
- CTBP2 (C-terminal binding protein 2)
- SLC2A1 (solute carrier family 2 member 1)
- ATP11A (ATPase phospholipid transporting 11A)
- TPM3 (tropomyosin 3)
- SOX9 (SRY-box transcription factor 9)
- EXT1 (exostosin glycosyltransferase 1)
- TSC22D1 (TSC22 domain family member 1)
- MLPH (melanophilin)
- EPB41L1 (erythrocyte membrane protein band 4.1 like 1)

Decreased expression (100):
HSP90B1 HSPA5 TPT1 MBNL2 NDRG1 SEC31A COG6 BTBD9 H1-0 RNF149 AHI1 ACBD3 P4HA1 AP3B1 TTC3 GOLGA4 ERO1A UBR2 GFPT1 MORF4L2 RBM39 ZMYM2 UFM1 RAB1A FNIP1
SEC24D ZKSCAN1 SBF2 KDM3A TMEM263 PDIA3 PTEN GAPDH GBE1 ESYT2 P4HB MCTP2 CANX FNDC3A AGR2 USP3 COPB2 PIK3C2A GOLGB1 RBPJ HELZ MON2 COG5 NEDD9 MBOAT2
SEC24A FNDC3B WDR45B PPP1CB TMPRSS4 SCD DENND4C COPB1 CALU PCK1 DIS3 GOLGA2 SUCO ADM ASH1L COPA LCORL BIRC6 PRRC1 BRWD3 FUT8 METTL15 PDK3 DLG1 TXNIP
SEC61A1 ATP2C2 MAP3K2 ANKHD1 GRK3 HBP1 SREBF2 TRA2A BHLHE40 ZDHHC20 PRELID2 RNMT PDXDC1 HDLBP ARF1 CEP350 SSR2 ERRFI1 SFXN1 CLTC EPB41 ATOSA HIVEP3 MT1X TMEM39A
